Organism: Homo sapiens
Source: Enrichr library RummaGEO DrugPerturbations 2025
Set type: genes differentially expressed after treatment with a drug or compound
Resource: https://rummageo.com/

Up-regulated or higher (883):
AARSD1, ABCA8, ABCF2, ABCF3, ABLIM1, ACAD9, ACE, ACKR4, ACO2, ACSS2, ACTR1A, ACYP1, ADA, ADAMTS19, ADAMTSL4, ADD2, ADGRL2, ADIRF, ADM5, ADPGK, AFAP1L1, AGMAT, AGTR1, AGXT, AHCYL2,
AK2, AK4, AKR1B1, ALAS1, ALDH1A1, ALDH1A3, ALDH3A1, ALDOC, ALG8, ALKBH5, AMY2B, ANKRD13A, ANKRD29, ANKRD33B, ANO4, ANTXR2, ANXA2, ANXA5, AP1S1, AP2M1, AP2S1, AP3B2, APBB1IP, APEX1, APLP2,
APMAP, APOBEC3B, APOBEC3F, APOLD1, ARAP2, ARFIP2, ARHGAP29, ARHGEF35, ARLN, ARMC9, ARMCX2, ARRDC4, ASCC3, ATOX1, ATP1A4, ATP5F1A, ATP5F1B, ATP5MC1, ATP5MC2, ATP5MC3, ATP6V0D1, ATP6V0E1, ATP6V1A, ATP6V1G2, AXDND1,
B4GALT1, BACE1, BASP1, BEX2, BHLHE40, BHLHE41, BLTP2, BNC1, BNIP3, BPNT1, BST2, BUD23, C14orf132, C5orf58, C8orf58, CA12, CALR, CAPZB, CARD6, CARD9, CARMIL1, CASK, CASP7, CASS4, CCBE1,
CCDC138, CCDC144A, CCDC15, CCDC152, CCDC8, CCDC80, CCDC85A, CCDC93, CCL2, CCL26, CCND1, CCND2, CD177, CD36, CD44, CD63, CD68, CDC25A, CDH11, CDH12, CDH18, CDH19, CDH2, CDIP1, CDK14,
CDK15, CDK2AP1, CDPF1, CDYL2, CELF2, CEMIP, CENPQ, CFAP107, CFAP210, CFI, CHI3L1, CHODL, CHST11, CHST15, CHST6, CIDEB, CITED2, CLCN4, CLEC14A, CLEC16A, CLIC6, CLIP3, CLMP, CLTA, CMBL,
CMTM7, CNDP2, CNGA3, CNIH3, CNTN3, COL10A1, COL11A1, COL4A4, COL6A6, COMMD1, COMP, COPG2, COPZ2, COX17, COX4I1, COX6B1, COX7A1, CPE, CPM, CPPED1, CPXM2, CRABP2, CRACD, CRACR2A, CREB3L1,
CREG1, CRIM1, CRLF1, CSMD2, CSNK2B, CSTA, CSTB, CTSK, CTSL, CTSS, CTTN, CUL4B, CYB561, CYB5A, CYB5D2, CYB5R1, CYP1B1, CYP2U1, DAB2, DAPK1, DCC, DCTN1, DCTPP1, DDB1, DDX23,
DDX3Y, DDX55, DESI2, DFFA, DHRS3, DIO2, DKK1, DMKN, DNAAF3, DNAH11, DNAJB11, DNAJC11, DNAJC15, DNAJC3, DNAJC6, DNHD1, DNMBP, DNPEP, DOCK5, DPCD, DPP4, DPPA4, DSC3, DSEL, DUSP14,
ECHS1, ECM1, EDARADD, EDNRB, EEF1G, EEF2KMT, EFEMP1, EFNA5, EHD3, EIF1AD, EIF1AY, EIF3B, EIF3C, EIF3H, EIF3I, EIF3K, EIF4EBP2, EIF4G1, EIF5AL1, ELL2, ELOA, ELOF1, ELP2, EMC3, EMP1,
ENDOD1, ENO2, ENPP2, EPAS1, EPGN, EPHA4, EPHB1, EPHB6, ERCC2, ERN1, ERV3-1, ETHE1, EVI2A, EXOSC2, EXOSC7, EYA2, EZR, F11R, F2RL1, FAH, FAIM2, FAM167A, FAM174B, FAM228A, FARSB,
FBLIM1, FBLN2, FBXW8, FCRLA, FGF11, FGF13, FILIP1, FKBP4, FKBP7, FLRT2, FMNL1, FMO3, FOLR3, FOSL2, FOXO3, FRAS1, FREM1, FTH1, FTL, FZD4, FZD6, GABRA5, GABRE, GABRQ, GADD45A,
GALNT10, GALNT18, GAPDH, GAS7, GASK1B, GATA2, GBE1, GCH1, GCLM, GCNT1, GDF10, GDF5, GDI1, GGCX, GLDN, GLMN, GLMP, GLRX, GNL3L, GNPDA1, GOSR2, GPAM, GPAT2, GPC3, GPC4,
GPNMB, GPR4, GPRC5B, GPX3, GPX7, GRAMD1B, GRAMD2B, GRB2, GREM2, GRIA3, GRIK5, GSTM1, GSTT2B, GTSF1, GYPE, GYS1, H1-2, H2AC6, H2BC11, H2BC12, H6PD, HABP4, HDAC3, HDDC2, HDLBP,
HEATR3, HEBP1, HEPH, HEPHL1, HERPUD1, HHIPL1, HIBADH, HLA-B, HLA-C, HM13, HMGXB3, HMOX1, HNRNPA1L2, HOOK2, HOXA3, HOXA5, HOXA6, HOXA7, HOXA9, HRNR, HSD11B1, HSDL2, HSPA12A, HSPA5, HYOU1,
ICAM1, ID2, ID4, IFI27L1, IFI30, IFI44L, IFITM2, IGDCC3, IGF2, IGFBP3, IGFBP4, IGFN1, IGSF10, IL17RA, IL27RA, IL33, IL7R, INAFM2, IPMK, IPO4, ISLR, ITGB5, ITGB8, JAM3, KANSL3,
KAZALD1, KCNC4, KCND2, KCNJ8, KCNN4, KCTD1, KDELR2, KDM5D, KIAA1217, KIF1B, KIF26B, KIRREL3, KRT7, KRTAP1-1, KRTAP5-11, LAMA2, LAMA4, LAMC1, LAMC2, LAMTOR1, LANCL3, LARS2, LAYN, LGI2, LHFPL3,
LIMA1, LIMK2, LITAF, LOX, LOXL2, LOXL3, LPIN1, LRATD2, LRRC17, LRRC18, LRRC4, LRRC4C, LRRC59, LRRIQ3, LSAMP, LY6K, MAGED1, MALL, MAOA, MAP1LC3B2, MAP3K9, MAPKAPK3, MAPRE3, MBNL2, MBOAT7,
MCM3, MCM6, MCOLN2, MED24, MEDAG, MEIS2, MEST, MFAP3L, MFAP5, MFSD1, MGAM, MGMT, MGST1, MGST3, MICA, MILR1, MKRN3, MMAB, MMP12, MMP16, MNMIP1, MOSPD2, MPP2, MPPE1, MPZ,
MRI1, MRPL21, MRPL51, MRPS7, MSI2, MSRB2, MST1R, MSTO1, MT1B, MTCH1, MXRA7, MYDGF, MYL6B, MYO10, MYO1D, MYO1E, MYOM2, MYOZ1, NABP1, NAT10, NCAPG, NDRG1, NDUFA10, NDUFC2, NDUFS5,
NECAP2, NEO1, NF2, NFASC, NIPAL3, NIPSNAP1, NKX3-2, NLGN4X, NLGN4Y, NLRP2, NME1, NMNAT1, NMNAT2, NMT1, NMT2, NNT, NOLC1, NOM1, NOP10, NOVA1, NPC1, NPIPB15, NPRL3, NRP1, NRP2,
NSDHL, NSF, NSFL1C, NSUN2, NTNG2, NTSR1, NUDT2, NUTM1, NXN, NYNRIN, OAF, OAS3, OAT, OBSCN, OLR1, ORMDL3, P2RY12, P4HA1, PABPC4, PAMR1, PAPSS2, PAQR7, PCDH10, PCDHGA1, PCDHGA10,
PCDHGA11, PCOLCE2, PCSK2, PCYOX1L, PDE10A, PDE1A, PDE3B, PDE5A, PDE7B, PDHX, PDIA5, PDPK1, PDPN, PDPR, PDZRN3, PEAR1, PEBP1, PEG10, PES1, PEX5, PEX6, PFKM, PGAM4, PGAM5, PGAP4,
PGK1, PGM5, PGRMC1, PHB1, PHYKPL, PI4KB, PITPNA, PKM, PLCG1, PLEK2, PLEKHA2, PLOD2, PLPP4, PM20D1, PNMA1, PNMA8A, POLDIP2, POLR1A, POMGNT1, POMZP3, PON2, POSTN, PPFIA4, PPFIBP2, PPIB,
PPIF, PPME1, PPP1R10, PPP1R3C, PRELID3A, PREX1, PRKCD, PRKCH, PRPF19, PRPS1L1, PRPS2, PRR16, PSG4, PSMB3, PSMB5, PSMD13, PTDSS1, PTGER3, PTPRB, PTPRD, PTPRJ, PTPRR, RAB7A, RACK1, RAI14,
RARB, RASSF9, RBM47, RDH10, RECK, RGPD3, RGS22, RGS4, RIMS2, RIOK3, RMI2, RNF182, RNPEP, RPL12, RPL14, RPL19, RPL32, RPL39L, RPL7A, RPLP0, RPN1, RPN2, RPS10, RPS14, RPS17,
RPS26, RPS4Y1, RPS5, RRAS2, RRP7A, RSPO4, RTCA, RUNX3, RUVBL1, S100A11, S100A4, S100A6, S100B, SAMD3, SAMM50, SARDH, SCAF1, SCD, SCD5, SCFD2, SCML1, SCN2A, SCPEP1, SDR42E1, SEC13,
SEC14L2, SEC16B, SEC24C, SELENOP, SERINC2, SERINC5, SERPINB2, SERPINB9, SERPINF1, SESN3, SETD9, SFRP1, SFRP4, SFXN1, SGCA, SH3BP4, SIDT2, SIGMAR1, SIRPA, SLC14A1, SLC16A14, SLC16A2, SLC16A4, SLC16A6, SLC1A1,
SLC22A14, SLC22A15, SLC25A15, SLC25A37, SLC25A38, SLC2A14, SLC30A1, SLC35A4, SLC35B1, SLC35E1, SLC35F2, SLC37A2, SLC38A7, SLC39A10, SLC44A2, SLC5A12, SLC6A17, SLC7A6, SLC8A2, SLITRK1, SLITRK4, SLPI, SMAP2, SMCO1, SMIM3,
SMIM43, SNAPC1, SNF8, SNRPA1, SNRPD2, SNRPN, SNU13, SNX17, SNX18, SNX19, SNX32, SOD2, SOWAHD, SPOCK3, SPRYD4, SRP54, SRPRA, SRPX2, SRSF9, SRXN1, SSBP3, SSR2, SST, ST3GAL4, STAC,
STAM, STARD7, STARD8, STEAP1B, STK10, STOML2, STXBP1, STXBP6, SULF1, SUMF2, SURF1, SURF4, SYBU, SYCP2, SYPL2, SYTL3, SYTL4, TAC4, TBC1D4, TBX18, TCAP, TCF7, TCTN3, TECTB, TEDDM1,
TENM2, TENM3, TENT5A, TGFBI, TGM2, THADA, THBD, THSD1, TIMM50, TIMP3, TLE1, TLR4, TMED3, TMED5, TMED9, TMEM120B, TMEM132B, TMEM167A, TMEM200A, TMEM208, TMEM263, TMEM42, TMEM59L, TMPRSS11B, TMSB4X,
TMTC2, TNFRSF10B, TNFRSF10D, TNFRSF21, TNFSF10, TNFSF13, TNIK, TNS3, TOM1L2, TPD52, TPI1, TPMT, TPRG1L, TPST1, TRAM1, TRAP1, TRAPPC4, TRIM22, TRIM58, TRIT1, TRMT9B, TRNP1, TSC1, TSC22D2, TSPAN11,
TSPYL2, TTC27, TTYH2, TUBA1C, TUNAR, TXN2, TXNRD1, TYW1B, UBAP2L, UBB, UBE2G2, UBE4B, UBFD1, UBL5, UCHL1, UCP2, UFSP2, UGT2B4, UNC119B, UNG, USP5, USP9Y, UTY, VAMP3, VAMP8,
VAT1, VCP, VDR, VEPH1, VIM, VPS33B, VPS53, VSIG2, WARS2, WDR46, WDR77, WSB2, WSCD1, XPNPEP1, XPNPEP3, XXYLT1, YKT6, ZDHHC3, ZFAND2A, ZFAND5, ZFY, ZFYVE9, ZIC1, ZNF185, ZNF229,
ZNF346, ZNF391, ZNF516, ZNF528, ZNF681, ZNF727, ZNRF1, ZP3

Down-regulated or lower (687):
A2M, AARS1, ABCC4, ACAD11, ACTG2, ACVR1, ADA2, ADARB1, ADGRG1, ADGRG6, ADGRL4, ADH1B, ADORA2B, AEBP2, AFF3, AFTPH, AGA, AK5, AKT3, ALDH6A1, ALKAL1, ALPK2, ALS2CL, AMIGO2, ANKLE2,
ANKRD10, ANKRD18B, ANKRD44, ANO5, AP1S2, AP3M2, APBA1, APCDD1, APCDD1L, APOL6, APPL2, AREG, ARHGAP22, ARHGAP25, ARHGAP28, ARHGAP42, ARHGDIB, ARHGEF10, ARHGEF6, ARL17B, ARPIN-AP3S2, ASB2, ASNS, ASPM, ATE1,
ATP7A, ATP8A2, ATRNL1, AZIN2, B3GALNT1, B3GLCT, B3GNT4, B4GAT1, BANK1, BCHE, BCL11B, BEND4, BEX4, BHMT2, BLK, BLOC1S5, BMP4, BMP5, BMPR1B, BOC, BRCA2, BRINP3, BRIP1, BSCL2, C17orf67,
C17orf75, C20orf96, C2CD2, C5orf24, C6orf120, CADM1, CADPS, CAMK2N1, CAMK4, CAPN2, CARD16, CASP1, CASP4, CAV1, CAV2, CAVIN2, CCDC102B, CCDC3, CCN2, CCN3, CCN4, CCNI, CD4, CD55, CD9,
CDC14A, CDC25C, CDC42EP3, CDH13, CDKL5, CDYL, CENPK, CEP120, CEP135, CEP78, CFAP161, CFAP206, CFAP251, CFH, CFTR, CHL1, CHRAC1, CHRDL1, CHRNB3, CITED4, CLDN1, CLDN11, CLDN20, CLDND1, CLEC1B,
CLU, CMTM3, CMTM4, CNNM1, CNTRL, COL4A6, COLEC10, COMMD2, CREB3L2, CRISPLD2, CRTC3, CSGALNACT1, CSGALNACT2, CST2, CTNNA2, CTPS1, CTSZ, CXADR, CYP4V2, CYTIP, CYTL1, DBNDD2, DCN, DCPS, DDB2,
DDI2, DDX17, DDX51, DDX60, DEMA1, DENND6A, DES, DGKG, DHFR, DHFR2, DIS3L, DLL4, DMD, DNAJB6, DNER, DOCK9, DPT, DPY19L3, DPYSL3, DR1, DSG2, DTX3L, E2F7, EBI3, EDNRA,
EGFLAM, EIF4E3, ELFN2, ELOVL2, EML1, ENC1, ENPP1, ERAP2, EREG, ESPL1, ETAA1, ETS2, EVA1A, F2R, F2RL2, FAIM, FAM111A, FAM149A, FAM169A, FAM180A, FAR2, FARP1, FBLN7, FBXO4, FBXO5,
FCHSD2, FGF10, FGF9, FGL2, FLRT3, FMNL3, FOXE1, FOXF2, FOXG1, FOXJ2, FOXL1, FOXP1, FRMD4A, FST, FZD8, G0S2, GABBR2, GABRB3, GAL3ST4, GALNT1, GALNT3, GAP43, GATA4, GBP2, GCFC2,
GCLC, GFPT2, GINM1, GIPC3, GJA1, GJA3, GJD3, GLB1L, GLCCI1, GMNN, GNAZ, GNB4, GNB5, GNG2, GOLIM4, GOLM2, GOT2, GPCPD1, GPR15, GPR20, GPSM2, GREM1, GRIA4, GRIN2A, GRPR,
GSAP, GSTM3, GSTM5, GSTT1, GTF2H2, GTF2H2C, GULP1, GUSB, H1-0, H2AZ2, H2BC17, H3C7, HAPLN1, HDIP1, HHAT, HHEX, HINT3, HIPK1, HIPK2, HMSD, HNRNPDL, HPSE2, HSD17B11, HSPA2, HTR1B,
HTRA3, IFI16, IFT80, IGF2BP1, IGFBP7, IL17D, IL1R1, IL21R, IL31RA, IL7, ILK, INHBA, INO80C, INPP5B, INSIG1, IRAG1, IRAK3, ITGA1, ITGA10, ITPRIP, JAM2, JCAD, JPH2, KAT2B, KAT6B,
KAZN, KBTBD8, KCNA3, KCNC1, KCNH1, KCNH8, KCNIP1, KCNMA1, KCTD12, KDM6A, KDSR, KHK, KIAA1549L, KIAA1671, KIF5A, KLF11, KLHL42, KLHL5, KMT2E, KNTC1, KRR1, L3MBTL3, LAPTM4A, LATS1, LBR,
LDAF1, LDB3, LDLR, LEPROT, LGALSL, LHFPL2, LIAT1, LIFR, LMOD1, LONP1, LONRF1, LPAR1, LRRC15, LRRC37A2, LRRC8C, LRRFIP1, LRRK2, LRRN1, LRRN3, LUM, MAMDC2, MAML2, MAN1A1, MAP3K21, MAPDA,
MARK3, MARS1, MARVELD2, MATCAP2, MATN2, MATN3, MBTD1, MCAM, MCUR1, MEAF6, MEF2A, MEX3B, MFAP4, MFSD6, MGARP, MGP, MIPOL1, MLKL, MMP1, MMP10, MOXD1, MPP4, MRPS6, MSH3, MSRB3,
MT1H, MTARC1, MTHFD2, MUSK, MYCBP2, MYH11, MYOCD, N4BP2, NAIP, NAP1L3, NAV2, NBPF1, NBPF12, NBPF26, NBPF8, NCAM2, NCAPG2, NCF2, NCKAP5, NCOA1, NDRG4, NDUFV3, NEDD9, NEFH, NES,
NETO2, NEURL1B, NHSL1, NIBAN1, NID1, NLGN1, NPAS2, NPIPB5, NR4A2, NRM, NSD2, NTN4, NTPCR, NYAP2, OLFM1, OLFML2A, OR2I1, OSBPL1A, P2RX7, P4HA3, PAPSS1, PAQR8, PARP14, PARP4, PARP8,
PARP9, PAWR, PAX6, PAX9, PCDH7, PCSK5, PDE4D, PDGFD, PDGFRA, PDK4, PDLIM3, PDZD2, PER2, PER3, PHF10, PHGDH, PHKB, PHLDA1, PHTF1, PIGP, PIGZ, PITPNM3, PLAT, PLAU, PLEKHH2,
PLK2, PLN, PLPP6, PLPP7, PLXNA4, PM20D2, PMAIP1, PMEPA1, PNMA2, POGLUT3, POLI, POTEE, PPFIA2, PPP1R12B, PPP1R13B, PRIMPOL, PRKAA1, PRKAR2B, PRKCI, PRPH2, PRSS12, PRSS3, PRUNE2, PSAT1, PTCH1,
PTGFR, PTGS1, PTN, PTPN20, PTPRG, PTPRU, PTTG1IP, PUDP, QTRT2, RAB23, RAB38, RANBP17, RAP1GAP2, RAPGEF3, RASIP1, RASSF3, RB1CC1, RBFOX2, RBL2, RCAN2, RELN, RFTN1, RGS17, RGS9BP, RIMS1,
RIPOR2, RNF150, RPGR, RPL10L, RPL9, RPS4X, RPS6KA2, RPS6KA3, SACS, SAMD9L, SAMHD1, SANBR, SAP30L, SASH1, SCAMP5, SCARA3, SCN4B, SCN9A, SCRN3, SDC2, SDHAF3, SEC14L3, SECTM1, SEMA3E, SEMA5A,
SEMA6D, SEPHS1, SEPTIN6, SERTAD4, SFMBT2, SGMS2, SHCBP1L, SHISA3, SHPK, SHTN1, SIGLEC14, SIPA1L2, SIX1, SLC1A4, SLC20A2, SLC22A4, SLC24A3, SLC24A5, SLC25A23, SLC35B4, SLC38A1, SLC45A3, SLC6A14, SLC6A6, SLC7A11,
SLC7A2, SLC9A9, SLC9D1, SLIT2, SLITRK6, SMAGP, SMC1A, SMC5, SMIM19, SMOC1, SNCAIP, SNX14, SORL1, SORT1, SPAG1, SPECC1, SPESP1, SPIN4, SPOCK1, SPRY4, SRGN, ST6GALNAC3, STEEP1, STK17B, STK32B,
STK33, STN1, STS, SVIL, SYCE1, SYNM, SYNPO2, SYT1, SYTL2, TARS3, TAS2R30, TBC1D3D, TBC1D8, TBX3, TBX4, TBXAS1, TC2N, TCEA3, TCF7L2, TDRD1, TDRD3, TDRD7, TEK, TENT5C, TERT,
TES, THNSL2, TICRR, TIMELESS, TM6SF1, TMED8, TMEFF2, TMEM117, TMEM123, TMEM176B, TMEM185B, TMEM217, TMEM43, TMEM65, TMEM97, TMOD1, TMX4, TNFRSF11A, TNFRSF19, TNFSF15, TRAF5, TRANK1, TRIB2, TRIM2, TRIM44,
TRIM47, TRIM69, TRIP11, TRPA1, TRPC3, TRPC6, TSC22D1, TSLP, TSPAN12, TSPAN2, TSPAN33, TSPYL5, TTC32, TTC39B, TTC8, TTF2, TUT4, UBASH3B, UBE2QL1, UBL3, UIMC1, USP44, VAT1L, WASHC2C, WDFY1,
WDR17, WDR35, WDR91, WIPF1, WLS, WNT10A, WNT3, WNT5A, WWC3, WWTR1, XAF1, XG, XPR1, YEATS4, ZBTB38, ZBTB8A, ZCCHC8, ZEB2, ZFP1, ZFX, ZFYVE19, ZFYVE21, ZNF239, ZNF257, ZNF266,
ZNF334, ZNF382, ZNF507, ZNF518B, ZNF521, ZNF608, ZNF624, ZNF655, ZNF678, ZRSR2, ZSWIM5, ZYG11B

Set: GSE226249 2 V 1 PIRFENIDONE HUMAN
Study: GSE226249
